# Uncover Differences Serial Organs GSE76316 1

Organism: Mus musculus
Source: Enrichr library RNAseq Automatic GEO Signatures Mouse
Set type: genes differentially expressed between conditions of a GEO RNA-seq study

Up-regulated or higher (250):
Aard Abi3bp Ackr1 Adam11 Adora1 Ahr Akap8 Alcam Aldh2 Alox12e Amacr Ankrd13b Ano3 Apod Arhgap20 Arhgap28 Arhgap6 Ark2c Armcx6 Asb1 Atp7b Atp8b2 AW551984 Bmf Boc
Cachd1 Cadm3 Calml4 Camkk2 Capn6 Casp14 Cavin1 Cd74 Cdh24 Cdh4 Cdon Chd3 Chodl Chst15 Clcf1 Cmtm3 Col2a1 Col4a6 Cotl1 Crabp2 Crlf1 Crtac1 Csad Ctf1 Cubn
CYHR1 Cyp26b1 Cyp2w1 Dapk1 Dbt Dcx Deaf1 Dkk2 Dmrt2 Dnmt3a Dock6 Dok2 Dpy19l3 Ebf1 Ece1 Edn2 Eef1b2 Egfl6 Eid1 Eif3h Eif3k Elac1 Eml1 Epb41l2 Ephb3
Ephb4 Erlin1 Fam43a Fgf13 Fgf17 Fgf18 Fibin Fnbp1 Frmpd2 Gab1 Gabra4 Gabrb1 Galnt18 Gli3 Gng7 Gpr149 Gprasp1 Gramd2a Gria4 Grik2 Gtpbp3 Has2 Hdac7 Hrc Hs3st5
Hspa12b Igf2bp1 Igf2bp2 Igfbp2 Inpp5a Iqcb1 Itgb5 Itgbl1 Itsn1 Jag1 Jph1 Kcnj3 Kirrel2 Klf14 Klhl23 Kndc1 Krt19 Lama3 Lgr5 Lhpp Loxl1 Loxl4 Lrig1 Lrig3 Lrrc7
Ly6h Madcam1 Mafb Maml3 Mamstr Meis2 Mgst1 Mmp11 Mme Mmrn1 Mn1 Msx1 Mterf4 Mtss2 Mxd1 Ndn Ndst3 Nfatc4 Nfe2 Nfia Myc Nphp3 Nphs1 Nr2f2 Nr3c2
Nrep Nynrin Oprl1 Osbpl5 Pacs2 Pafah1b3 Pappa2 Paqr6 Pcdh18 Pcdh19 Pcnx1 Pcyt1b Pdzd4 Peg3 Pgm5 Pitpnm3 Pld1 Pnma2 Pnoc Podn Postn Ppfia4 Ppp1r3b Ppp3ca Prdm11
Prr3 Prrx1 Ptprr Qrfpr Ralgds Rbms3 Rev3l Rgmb Rgs17 Rhpn2 Ripor3 Rnf122 Rnf144a Rpl18a Rpl9 Rps14 Rps21 Rps28 Rps5 Rspo3 Rtl5 Rtl9 Rttn Rxfp3 Rxra
Ryr3 Sall2 Selenow Sema3d Sh3bp5 Shc2 Shox2 Slc12a5 Slc1a2 Slc22a17 Slc27a3 Slc35f1 Slc38a4 Slc6a4 Slc8a1 Socs5 Socs6 Sox2 Sox6 Sphkap Spib Ssbp3 St6gal2 Stk32b Stx1a
Synpo2 Tbc1d13 Tbc1d24 Tead2 Tmem121b Tmem145 Tmem150c Tmem252 Tmem44 Trim16 Trps1 Tst Ubtd2 Uhrf2 Unc119 Usp29 Vgll3 Wdr4 Zbtb12 Zdbf2 Zeb2 Zfp316 Zfp703 Zmym3 Znrf1

Down-regulated or lower (250):
Aatk, Abca4, Abcb7, Abcg8, Ablim2, Adam9, Adra1b, Agap1, Aim2, Aldh1a3, Aldh9a1, Ap1s2, Arrb1, Ascl5, Asns, Asphd2, Atp10d, Atp6ap2, B4galnt1, Bambi, BC021891, Bcar3, Blnk, Bltp3b, Bmp7,
Braf, C1ql1, C9orf72, Ca12, Cacna1i, Cacna1s, Casz1, Ccdc3, Ccdc81, Ccl19, Ccl19-ps4, Ccnd1, Cd24a, Cdc42ep1, Cdk5rap3, Chchd10, Chic2, Cib2, Ckb, Cltb, Cmtm7, Coch, Cpeb4, Cpne2, Crabp1,
Cracdl, Creb3l1, Csf2rb, Cyp26a1, D430041D05Rik, Dbndd2, Ddn, Dlgap3, Dlx2, Dlx3, Dlx4, Dpep1, Dusp5, Edem1, Emb, Epas1, Epha2, Ermn, Espn, Exoc5, Exoc6, Extl1, Fam120a, Fam222a, Fam89a,
Fbln1, Fgf9, Fhdc1, Fign, Fmn1, Frmd4b, Fut4, Fzd3, Gal, Galns, Gas2l3, Gclm, Gdf7, Gldn, Glis1, Gm10601, Gm5859, Gpm6a, Gpr83, Gpx3, Gria3, Hapln1, Has3, Hhip, Higd1b,
Cpd, Hook3, Hpse, Hs3st3a1, Hs3st3b1, Id1, Id4, Ifi47, Igfn1, Il17rd, Itga2, Itgav, Kcne1, Kcnip1, Kcnip2, Kcnk1, Kcnk13, Kctd1, Kif21a, Klf3, Klrg2, Lancl1, Lgals12, Lipe, Litaf,
Lmo1, Lmo3, Lnx1, Lpcat2, Lrg1, Lrrc42, Lrrc58, Lrrc8c, Lsp1, Ly75, M6pr, Mapk10, Marchf7, Mbnl1, Mcub, Hgf, Mfsd2a, Mib1, Mid2, Moxd1, Msx2, Myb, Nectin3, Neto2, Nhs,
Nr1d2, Osbpl8, Osmr, Pappa, Pcca, Pcmtd1, Pcyt1a, Pdzrn4, Pik3r1, Pikfyve, Pitpnm1, Plekha2, Plppr1, Ppargc1a, Ppfibp2, Prkag2, Ptbp3, Ptch1, Ptn, Ptprm, Purb, Rassf2, Retreg1, Rgs5, Rhbdl3,
Rhob, Rhof, Rnf150, Rock2, Rspo2, Runx3, Rxrg, Sall3, Schip1, Scube3, Sel1l3, Selp, Sema4f, Septin4, Sh3rf1, Shh, Shisal1, Slc12a2, Slc16a7, Slc30a1, Slc31a1, Slc35a3, Slc37a3, Slc39a6, Slc39a8,
Slc41a2, Slco4a1, Slit2, Sntg2, Snx10, Socs4, Sorcs3, Sowahb, Sp6, Sp9, Spry4, Stk32c, Stra6, Suco, Syt7, Tafa5, Tbc1d30, Tbx22, Tcf4, Tgtp2, Thy1, Tlr2, Tmbim6, Tmed10, Tmed8,
Tmem117, Tmem132e, Tmem178, Tmem54, Tmem64, Tmf1, Tmtc2, Trim2, Tuba1c, Tubb3, Tubb6, Ube2e3, Unc5c, Uncx, Vbp1, Vcan, Vwa2, Wnt10a, Wwp1, Xiap, Ybx3, Zbtb20, Zc3hav1, Zfp710, Zmpste24

Study: GSE76316
